Organism: Homo sapiens
Source: CM4AI KOLF21J CRISPRi Gene Perturbation Atlas, Harmonizome

Up-regulated genes (194):
A3GALT2, ABCC3, ABRA, ACOT12, ADGRG1, ALDH3B2, ANGPTL6, ANKRD33, ANXA13, APOBEC1, ARMCX5-GPRASP2, ASCC2, ASCL3, BANF2, BCL10, BHLHA9, BMP8A, BMX, C22orf42, C9, CAMP, CCDC154, CCDC191, CCDC198, CCDC38,
CCL17, CCR4, CD226, CD28, CDHR5, CDKL1, CDKN2A, CFAP90, CHADL, CHIA, CHRNA1, CHRNA6, CIMIP3, CIMIP4, CIMIP6, CLCA4, CLEC17A, CLEC1A, CLEC4C, CLXN, CMTM1, CRH, CRHBP, CROCC2, CRYGA,
CSRP3, CTAGE15, CTSV, CXCR6, DBH, DEPDC5, DMBX1, DMRT3, DNASE1L3, EDN3, ELOVL3, EOMES, FABP4, FAM228A, FGF6, FKBP3, FOXA1, FOXN3, FRAS1, FSHR, FYN, GALNT10, GATA3, GCKR, GINM1,
GJA4, GOLGA8K, GP1BB, GPC6, GPR37L1, H4C14, H4C4, HGD, IL17B, ITM2A, JPH1, KASH5, KAZALD1, KCNMB3, KLHL27, KLHL5, KYNU, LARGE1, LDLRAD2, LMOD3, LOC124900192, LOC124906010, LVRN, MAB21L2, MAEL,
MAP3K19, MAVS, MCM9, MFAP5, MICB, MINAR2, MORN5, MOV10L1, MPL, MR1, MRPL30, MS4A4A, MSANTD1, MSX1, MYBPC3, MYF6, NACA2, NCKAP1L, NDUFB5, NIN, NUDCD3, OLAH, OPRL1, OR56B2, P2RY8,
PATE1, PCDHB12, PCDHGC5, PDZD7, PECAM1, PIWIL3, PLA2G4E, PLIN1, PNPO, POMT2, PRG4, PRPF19, PTP4A1, PTTG2, RAB44, RAB4B, RBPJ, RIIAD1, RNASE7, ROPN1L, RPEL1, RPL35, RSPH10B2, RTL5, SAA4,
SCGN, SDR9C7, SEC16A, SH3TC1, SHANK2, SKOR2, SLC30A5, SLC6A5, SMIM9, SP6, SPACA3, SPACA9, SPDYE9, SPEM1, SPRN, SRGAP1, TAF2, TCEAL1, TEX48, TMEM217, TMPRSS4, TMPRSS6, TMT1A, TPPP, TPPP2,
TPSD1, TRABD, TRAPPC2B, TRIM50, TSPAN1, TUBB1, TUT7, UHMK1, ULBP1, ULBP3, UNC93A, UQCC3, USE1, USP50, VWA7, WDR64, ZFP3, ZNF705A, ZNF827

Silenced gene: TXN2
